SLC22A3
Homo sapiens, Harmonizome dataset LINCS L1000 CMAP CRISPR Knockout Consensus Signatures

solute carrier family 22 (organic cation transporter), member 3. Polyspecific organic cation transporters in the liver, kidney, intestine, and other organs are critical for elimination of many endogenous small organic cations as well as a wide array of drugs and environmental toxins. This gene is one of three similar cation transporter genes located in a cluster on chromosome 6. The encoded protein contains twelve putative transmembrane domains and is a plasma integral membrane protein. [provided by RefSeq, Jul 2008] (NCBI Entrez Gene Database, 6581)

Link: https://ncbi.nlm.nih.gov/gene/6581
Set type: gene perturbation
Association: gene-gene associations by differential expression of gene A following perturbation of gene B
Measurement: gene expression by L1000 assay

Increased expression (250):
GAPDH, CHEK2, SFRP1, DES, LTF, CXCL5, COQ8A, MYBPC1, CRYAB, NIBAN1, GABRP, SYNM, PROM1, TCN1, PDZK1IP1, CXCL12, TFF1, ACTA1, CXCL6, TTN, KRT13, HSPB8, ANK2, CCL20, ABCA8,
SORBS1, RARRES1, AOX1, CHRDL1, DNMT3A, TSPYL5, PLN, CNN1, TGFBR3, MYL2, FHL1, FBLN5, SRPX, IKBKE, COX7A1, ATP1A2, PHLDA1, CXCL1, LDB3, BIRC3, ACTG2, MYOT, FABP7, TFF3, ELANE,
ADGRL2, MYH2, HBB, CKM, OLFM4, CXCL8, KLHL41, ARMCX1, MSMB, MPO, ADH1B, OGN, MAL, CSRP3, BIN1, CLCA4, LMOD1, TNNC2, AKR1B10, AKAP12, CEACAM1, IL33, DLK1, KRT15, CSTA,
TNNC1, MYH11, GPM6B, FABP4, PDLIM5, TGFA, SLC4A4, AGTR1, AZGP1, DEPTOR, NDN, TPM2, TNIP1, MYOZ2, P3H2, RRAD, DCHS1, SMPX, MYL1, GPI, CD40, TGM2, CASQ2, ITIH5, RNF128,
LY6D, CRISP3, PRUNE2, LGALS13, FGF2, SLN, TPM3, COL15A1, MCAM, AK4, GUCY2C, GREB1, MUC5AC, RET, PDZRN3, PLAGL1, NDRG2, MYBPC2, ACTN2, GALNT12, PDZK1, CFD, DMD, CAPN6, PCOLCE2,
SLC6A14, GCNT3, S100P, COL14A1, COL21A1, TBX3, C7, PAPSS2, NFASC, NPY1R, SERPINB3, PRKACB, EOGT, HSPA2, ALDH1A3, TCIM, TNC, PUF60, KARS1, ALDH1A2, C3, FXYD6, GPX2, SVIL, EDN3,
HSPB7, ELF1, ELF5, SERPINB1, STATH, MUC5B, DZIP1, MMP3, ADAMTS5, MT1X, NR2F2, ARL14, CAPN3, EEF1D, KBTBD11, TSPAN8, UGT2A3, PTK2, PITX3, IGF1, CYP1B1, SLC4A1, AQP3, IL1RN, WWTR1,
SOX10, MB, TNS1, ISG20, ENPEP, IL6, GYG1, CRYBG1, LCN2, TNNI1, FGF13, MMP7, PARM1, ATP2A1, SERPINB4, MS4A3, PTHLH, MGP, CTSW, CYBA, SORBS2, MYBL1, TNFAIP3, TFPI, PCSK5,
LHFPL6, NANS, ATF3, MIA, DIO1, ACTC1, CYP3A5, PTEN, PAPPA, SALL1, DNAJB4, SLC24A3, AOC3, MYOM1, COX6A2, GPX3, AHNAK2, CLDN10, ACAA1, PTGER4, GALC, FMO2, CREB3L1, FHOD3, MT1HL1,
FBL, ADGRE5, KLK13, DUSP5, C1orf115, MYL11, RCBTB2, FXYD3, SERPINB8, RNF167, EEF1A2, RBM34, PADI2, SLC6A8, DPT, NES, UGT2B28, SPRR3, LGALS3BP, PTPRM, PBX1, HERC5, LCK, SGCG, MT1G

Decreased expression (250):
SIRT3, MAP7, GNAS, PEG10, SLC25A14, LRRC15, COMP, SELENOP, CXCL10, RCN2, ID1, DEGS1, ENPP1, TIMM17B, TNFSF4, FOLR1, INHBA, COL10A1, SCARB2, ITGBL1, PERP, SLC38A1, CP, AKR1C3, TIMP3,
BASP1, NINJ2, GOLIM4, COLEC12, NBPF10, TDO2, INHBB, CXCL9, POLG2, SPON1, NEAT1, CEL, NMU, TMEM259, SH3GLB2, TM9SF3, SPINK2, CDH11, TCF4, CLEC2B, REEP1, FTH1, COL5A1, GGH, FASN,
PGGHG, TSPAN5, KRAS, SC5D, GRK2, CASP2, SLC7A11, LAMP5, TMEM14A, TIMM22, LEF1, SLBP, MARCHF6, VTCN1, PPP3CA, SPRY1, CD163, SNAI2, PANK3, LRRC17, NVL, ATP7A, TMEM106C, BCAT2, RNASE1,
ID3, RIN2, PLXNC1, CBX1, PTMS, MMP11, MGAT4B, MARCKSL1, SCN3A, CD99, TAF9B, FST, BBS1, COL11A1, RAB40B, TYMS, CCND1, SNX11, RGS16, COL18A1, SLC1A3, RXRA, FPR1, TMPRSS4, TNK2,
RDX, SMYD3, SPIN1, CHKA, IFT57, CTSZ, FGFR3, GSTM3, TMEM106B, LSS, MSLN, SPTSSA, SGSM2, RIT1, RESF1, RGCC, LDOC1, KLF13, NSMF, CSNK1A1, MZB1, CLDN4, SYNGR3, C2, CGA,
FCGR2A, BGN, TMEM126B, CD14, LYPD1, TMEM50B, SFTPC, MRFAP1L1, HTRA2, GRP, PDP1, RC3H2, PRKCI, PCP4, SSBP2, LPIN2, CBS, SYT17, HPF1, MRTFB, SERPINI1, AKR1C1, CPB1, ATP6V1A, LRP8,
CNIH4, GJA1, NXN, RAPSN, MXRA5, AKR1C2, KIF14, SBF1, KIF5B, S100A4, PAPSS1, SLC16A6, TWIST1, DNAJC12, EPHA4, LAMTOR3, C21orf91, EIF4G1, AGAP1, DPYSL3, NAA15, MECOM, KPNB1, REC8, SMARCA5,
TFAM, EXOSC4, HPN, CTSB, SQLE, PCGF3, TNFRSF12A, SCG5, OPN3, TCF3, CHI3L1, THY1, PAX6, MXD4, TFAP2A, CHN1, ADARB1, JCHAIN, HDGFL3, PRKCZ, NELL1, THAP12, EML3, CXADR, EXT1,
PCLAF, ATP9A, AREG, MET, NDUFB6, EFHD1, PDCD10, TYMP, CPT1A, SFTPB, CAPZA2, CASP10, ATP6V1C1, PPP1R14B, CTNND1, CREB1, MMD, SELENOF, IFI6, LMO3, SEC14L1, MRPL28, GNG10, C11orf71, METTL5,
ARF4, PDGFC, IFT25, BRD2, LAMA5, JADE3, GLUL, CHST15, ECI2, GPSM2, C1QB, SFTPA2, MAP2, BAD, EVI2A, HP1BP3, VSIG4, MLF1, ABHD3, R3HDM4, WLS, LAPTM5, DSP, GPR88, FUCA1
